# DPP8

Organism: Homo sapiens
Source: Harmonizome dataset CM4AI KOLF21J CRISPRi Gene Perturbation Atlas
Set type: gene perturbation
Association: gene-gene perturbation associations by differential expression of gene A following perturbation of gene B
Measurement: gene expression by RNA-seq

dipeptidyl-peptidase 8. This gene encodes a member of the peptidase S9B family, a small family of dipeptidyl peptidases that are able to cleave peptide substrates at a prolyl bond. The encoded protein shares similarity with dipeptidyl peptidase IV in that it is ubiquitously expressed, and hydrolyzes the same substrates. These similarities suggest that, like dipeptidyl peptidase IV, this protein may play a role in T-cell activation and immune function. Alternatively spliced transcript variants encoding different isoforms have been described. [provided by RefSeq, Jul 2008] (NCBI Entrez Gene Database, 54878)

Increased expression (255):
AURKC, DCPS, B3GALT2, CD200R1, GABRR1, BRINP2, CD38, DCST1, PPP2R5B, ARSI, ZNF583, TMEM204, EGFLAM, IL11RA, LZTR1, COL6A6, TLE6, PCDHGB7, SCNN1B, SAPCD1, CRYGN, MINDY4B, ATOH7, PLCD4, MAP1LC3B2,
PLK5, OTOA, LGALS4, LRRN4, YPEL4, CNTN2, FBXO43, B3GNT8, LY86, INHBC, SLC6A4, TXLNB, GPR75, PIGR, ACOT1, CD300LG, IZUMO4, ELAVL4, MYO1A, GDNF, SLC9A2, NDRG1, MAP3K7CL, SLC5A2, HYKK,
GMNC, ANKRD34A, C11orf87, HORMAD1, TTLL9, GUCY2D, HYPK, TMEM82, GNG10, TNFSF10, NPAP1, CYP2A13, PMF1, NXPH4, SYNPO2L, TNFSF15, GJB3, PAX6, SLC15A5, PTGER2, C1orf202, PCP4L1, OR51M1, TBX10, SPMAP2L,
ABCA8, SMIM47, ARL14EPL, GATA1, MS4A3, DYNAP, MYPN, IGSF23, FMO2, H4C14, CATSPERZ, VXN, TEKTIP1, MATCAP2, LOC112694756, TMEM275, PTH1R, AVPR1B, PNLIPRP2, GDF6, GPR83, TACSTD2, SCRT2, ZIC4, AMBP,
IRF4, VIT, TFPI, PTPRB, PRB2, IL15RA, HAPLN2, BHLHA9, GDF10, ARMC12, FMR1NB, CNTFR, NR0B1, CLDN22, CDK5R2, PLEKHD1, ZAN, HSPB6, PGC, PCDHA5, CALML6, BTNL8, HHATL, CTAGE9, PLET1,
CD52, CLEC4G, CD248, COX6A2, BAHCC1, APBB1IP, PIH1D2, KLHL6, OR56A4, GNG8, PLA2G4D, GABRD, KRT13, CPM, TIGIT, ALAS2, PLSCR2, NIM1K, RAB40A, AGXT2, PCDH19, PCDH12, DAPL1, DAW1, UBXN10,
HSD11B1, BCL2L15, CLEC4A, GCGR, LGALS12, GFY, ARHGAP40, PRH2, VAV1, NTN5, HRCT1, SLC22A24, P2RX2, PLA1A, SFRP5, CWH43, CRYBA1, ANKRD55, TPPP3, B4GALNT1, GCNT3, CYSRT1, UPP2, UROS, GPRC5A,
CHRNB4, MMP13, ANXA1, FRMPD1, A1CF, IL18R1, SLC26A7, RDH16, R3HDML, SNAI1, DHRS2, TWIST1, GRM2, MEIG1, NR4A3, CHTF8, EYA4, PCDHGA12, TMPRSS12, LRRC39, RERGL, ANKRD7, KCNH3, VCX, GRAPL,
LDHC, NPAS4, PTGDS, PRAP1, APOBEC3B, HIVEP3, CEACAM19, SNRNP48, MEDAG, OXSM, CTTNBP2NL, TMEM200A, CARD19, BOLA2B, WBP1L, RNF103, METTL6, SYT12, C19orf73, UBE2C, NPIPB2, CGGBP1, TESC, TPM1, RRM1,
VAV3, HSPA1A, TERF1, SON, ATP6V0E1, MAP3K6, DNAAF19, DDI2, NPW, PTPRO, MCUB, BRWD1, DYNLRB1, MSRB1, RNF128, ZNF723, PLS1, PTBP2, NAV3, TUBB4A, TOM1L2, CACHD1, IDH1, SCAI, NSMF,
RXRA, EXTL3, CFAP95, ADNP, KCNG3

Decreased expression (97):
CCR5AS, ZNF883, CYP4V2, H2AC21, GARIN1B, HIP1R, RTP1, PCDH10, CENPE, ITPRIPL2, HERC6, OVCH2, KISS1R, CIART, SCIN, CYGB, C16orf54, SLC39A4, C8orf74, PHYHIPL, TMOD4, BARX1, TLR3, OR2A5, GJA9,
SLC16A11, MBLAC1, LOC124904542, SLC9C2, KCNE5, ACAN, STARD5, NUTM1, ABCG8, RUMY3, CDK20, PAMR1, FAM163A, CD53, CERS3, SPTBN5, EMILIN3, ZNF671, BHMT, C3orf49, SLC25A32, PHLDB2, SPDYA, FUZ, ANKRD28,
CTCFL, LEMD2, KCNB1, MMP24, HLA-DPB1, TAF5L, ADH5, CRYBB1, SSUH2, AVPI1, FKBPL, ACSL3, UBQLN1, GSTCD, LGR4, BCAP29, ME1, MICOS10, OFD1, ZNF827, PIGG, AEBP2, DCHS2, ATP1A2, PAFAH2,
FAM114A1, SMCR8, KLHL7, PYGL, SIGIRR, SLC33A2, ATAD3B, LBR, L2HGDH, AKR1E2, MRPS33, CCAR1, APBA2, PPARD, LEPROTL1, FRZB, DTNB, ZNF473, DYDC2, TCL1A, PLXNA1, CDC5L
